Ro-20-1724
Homo sapiens, Enrichr library LINCS L1000 Chem Pert Consensus Sigs

Set type: genes differentially expressed after treatment with a drug or compound
Resource: https://maayanlab.cloud/sigcom-lincs/#/Download

Up-regulated or higher (242):
ZNF331, KRT14, AK1, MPHOSPH8, PLBD1, MSL1, CAPN15, MEOX2, ENC1, HSD17B11, FIS1, KCNK3, ODC1, PTGER3, TSPYL5, MAGEA4, EPS8L2, CAMP, GJA1, MBOAT7, DSP, POSTN, EIF5A, NID2, CALCA,
G0S2, ZNF83, LCN2, KRT23, PIK3R1, KRT6A, STK38, STMN2, STC2, MOAP1, MAGED1, MAGEH1, TRIB2, LSP1, DGKZ, BICC1, VTCN1, ANGPT1, RBP1, TRAPPC6A, OLFM4, YME1L1, CHST11, RHOBTB3, CHL1,
PI3, GGH, FOLR1, PTP4A3, RAB5IF, HEY1, TARBP1, NLRP2, IRS2, SV2B, POLR2I, COG7, GPSM3, ZNF302, MMP9, TMED9, P3H2, UBE2M, CA12, CHGB, SPINK2, SYNPO, CHRNA9, TNNC1, NCALD,
UGP2, PRMT1, PILRB, ADGRG1, CD58, HLA-DQA1, SPP1, PGAM1, UBQLN2, NPIPB3, CD52, NRCAM, FN1, ANKRD27, CTSD, PITX1, EREG, IRAK1, HILPDA, CSRP2, TRIM28, TCTA, NOTCH1, SGCE, CEMIP,
GSPT2, AXIN1, TPM4, TUBB6, PROM1, CD37, ADGRL2, UQCRFS1, FOXG1, FABP4, LTF, CRYAB, AURKB, RARRES1, PNMA8A, ITGAM, FLG, AQP9, LAT2, CKAP4, FBXO9, KCNAB2, PKP2, BSPRY, ZNF117,
RASGRP1, PLS1, RGS4, IFRD2, NUAK1, CHI3L1, NPRL2, FGFBP1, MRPS12, BEX4, TNFSF4, NR4A2, ITGA4, STXBP2, DCTD, CDH3, ZMYM2, LPL, PSG5, SNAP25, PPFIBP2, PAFAH1B3, PRPF4, ID2, RABAC1,
ZNF395, DEFA4, KHDRBS3, ALOX5AP, NUP62, RSL1D1, PAPSS2, AUTS2, FXYD6, NR3C1, SORT1, CD177, SLC16A5, VAV3, KMT2B, SNCA, NR1H2, HSPA2, SOX11, CEACAM8, SCGB2A1, DNAJA3, ZNF274, CYB5R2, TTC3,
MAGEA11, CHI3L2, PGK1, ASCL1, AP2S1, POLR2L, NETO2, BCKDHA, PBX3, CD81, MOXD1, TMEM164, CST1, UBE2G2, CHAC1, BEX1, DHRS2, SLC5A6, TCEAL9, MSMB, SLC2A3, FCN1, CSTA, MFAP3L, LTBP1,
SORBS3, TPD52L1, TSPAN12, QPCT, SLPI, ELMO1, MEF2C, CAPNS1, MMP8, DDX42, DIPK1A, TASOR2, WFDC2, KCNK12, PRKACA, ZNF544, BTG3, CD14, LIG1, NOX1, FABP7, S100P, EHBP1, TMEM147, AKAP9,
ZNF91, HSPA5, BCAM, PTK2B, VLDLR, PMM2, POLE3, KLK7, VPREB1, S100A12, GPI, BPI, FUS, SELL, CEACAM1, PEG10, EPB41L4B

Down-regulated or lower (248):
ABLIM3, ACSL5, ACYP2, ADAM9, ADCY2, ADH5, AGT, AGTR1, AKAP8, AKR1B10, ALCAM, ALDH6A1, ALDOB, AMIGO2, ANAPC10, ANPEP, ANXA4, ANXA5, APOB, APOC3, AQP1, AQP3, AR, ARG2, ARHGEF10,
ARID4B, ASH2L, ATP6V1D, AXL, BAMBI, BCAS1, BIK, BPHL, C1QTNF3, C2CD5, CAPN2, CCL8, CCN2, CD1B, CD1E, CD8A, CD9, CDKN1A, CLIC4, CNIH4, COL14A1, COL15A1, COPS7A, CPA3, CPB1,
CPS1, CPVL, CREG1, CSRP1, CTNND1, CTSE, CYP3A4, CYP3A5, CYP3A7, CYTL1, DEPTOR, DHCR24, DLK1, DLX2, DMBT1, DNMBP, DUSP11, DUSP3, DUSP5, ECI2, EDN1, EIF4ENIF1, EMP1, ENPP1, EPS8,
ERLIN2, EYA1, FBXL12, FCHO1, FGF13, FGFR1, FGFR2, FMO5, FZD1, GAL, GALNT3, GALNT7, GAREM1, GBP2, GCH1, GEM, GPNMB, GPR171, GPR88, GRB7, GSN, HIBCH, HLA-B, HMGA2, HNMT,
HOXC6, HP, HSBP1, HSD17B2, IFI27, IGF2BP3, IGFBP5, IL1R1, INAVA, INSIG1, ITGAE, ITGB4, KCNJ15, KCNN2, KLF4, KLF7, KMO, KRT20, KYNU, L1TD1, LGALS3, LGALS4, LIMS1, LMNA, LRRFIP1,
LSM5, LSM6, LYST, LYZ, MAFB, MAN1C1, MAP7, MCL1, MGP, MS4A4A, MT1E, MT1F, MT1G, MT1H, MT1HL1, MT1M, MT1X, MT2A, MTUS1, MYL9, MYOF, MYRF, NAT1, NID1, NT5E,
NTRK2, OLFML2B, ORC1, OSR2, P2RX5, P2RY14, PCK2, PCM1, PCSK5, PDGFA, PDLIM1, PFDN4, PFDN5, PLAT, PLAU, PLPP1, PLPPR1, PLTP, PMEPA1, PODXL, PRKCA, PROCR, PSD3, PSMB8, RAB21,
RALA, REG3A, RELB, RFC5, RGCC, RGS10, RGS2, RIN2, RNASET2, RPS6KA2, S100A10, S100A2, SACS, SASH1, SCCPDH, SCG5, SDC4, SDCBP, SERPINA1, SERPINB6, SERPIND1, SFTPA2, SFTPB, SFTPC, SFXN3,
SGK1, SLC22A4, SLC2A10, SLC39A14, SLC6A8, SNAP29, SOX9, SPARC, SPATS2L, SPINK4, SPOCK1, SRC, ST3GAL5, TAX1BP3, TBC1D31, TBPL1, TFPI, TGFBI, TIMP4, TIPARP, TJP2, TM4SF1, TM4SF4, TMPRSS2, TMX1,
TNFRSF21, TOB1, TOB2, TPPP3, TPSAB1, TPSB2, TRIM2, TRIM36, TSC22D3, TUBB2A, TXNIP, UCP2, UGT2B28, VCAM1, VNN1, XPO7, YBX3, YTHDF1, ZBTB16, ZCCHC14, ZFP36L1, ZHX2, ZNF217
